Organism: Homo sapiens
Source: Harmonizome dataset LINCS L1000 CMAP CRISPR Knockout Consensus Signatures
Set type: gene perturbation
Association: gene-gene associations by differential expression of gene A following perturbation of gene B
Measurement: gene expression by L1000 assay

Increased expression (249):
SLPI, MAGEA3, MSLN, GNAS, SCGB2A1, FOLR1, EMX2, MUC16, AKR1C2, CYP4B1, PRUNE2, PERP, CLIC5, EGFL6, GPNMB, SLC1A1, CRISP3, RRAGD, CCL20, LAPTM4B, SCGB1A1, CD59, GCH1, XIC, EHF,
PIP5K1B, MLF1, NEBL, SCNN1A, ADGRG2, KRT6A, CLGN, LY96, TNFAIP6, LYPD1, SCEL, CXADR, CLDN10, ID1, UCHL1, NR1D2, ADD3, FIS1, NVL, ANGPT1, WT1, TES, SINHCAF, BCAT1, CEACAM6,
MAL, ARHGEF3, KRT13, UPK1B, NEDD9, TJP2, TSPAN8, CASP10, DMAC2L, MAGEA12, TMEM260, PTN, LRRC17, HAS2, DPEP3, INAVA, TDO2, IL13RA2, PPP1R15A, SLC39A8, KRAS, SFTPD, GOLT1B, GARS1, MEIS1,
RRAD, AHNAK2, SPON1, DIPK1A, NSG1, AKR1C1, RIPK4, ZNF410, CD52, IFI44L, CRISP2, SNAI2, MECOM, DAPK1, TLR7, NR0B1, RABGAP1L, RADX, PLAAT1, S100A7, TYRP1, DCN, ING3, GPC3, YTHDF1,
ADH1B, ALB, CNIH4, KLF5, SLC38A6, HPGD, TPPP3, CDH6, STEAP1, LCN2, EDNRA, TM4SF1, SEL1L3, RORA, EFNB2, ZBED2, PDHX, TEX10, TNFRSF17, SERPINA5, DNAI7, KCNS3, SLC22A3, POLR2D, PDZD2,
APOA1, TSPAN12, KRT19, LYRM4, SLC34A2, SLC44A4, CFB, BEX4, SLC26A2, P4HA1, CPB2, STK26, TNFSF10, GIMAP6, CKS2, CDH1, SLC31A1, DLK1, RAP2A, GRB7, FGG, RFTN1, ESRP1, B4GALT5, DRC9,
SPIN1, SGCB, ZBBX, UBE2E1, PCMTD2, ANGPT2, COX7A2, IFI27, CCDC6, ZFAND5, COPS7A, WDR26, E2F2, FABP7, DNALI1, PDGFC, IFI16, ASCL1, NKX2-2, SKIL, EXT1, HTR2B, CTSK, MYH10, ARF4,
MSMO1, GPC4, ADAM10, SPRR3, LOC105375355, BHLHE41, TIMM9, EFHC1, CDK14, HSPA1A, ADH5, TMEM14B, SIRT5, RGS1, MAGED1, CRYM, EPYC, NUAK1, NME5, PLA2G1B, SEMA5A, BAG2, ZBED8, HLA-A, SST,
F2RL1, ROBO1, MME, BBOF1, LAMP3, NMRK1, NSL1, MFAP5, TCEAL9, ALDH3A2, PELI1, ATF3, GPR87, FMO1, TFPI2, RGL1, ZBTB38, PIK3C3, TPTE, GALNT3, CCNG1, FRMD4B, CDC42EP3, CNIH1, C21orf91,
CHIC2, RC3H2, FOXG1, IL15, MARCHF6, NOX4, MYO5A, GPX3, AQP3, GAS2, CHST11, KLHL24, SMAD2, SLC38A2, JAG1, CREB1, HIPK3, OPTN, RETREG1, VRK3, FMO2, IL6R, MTG1, HCRTR1

Decreased expression (250):
CA2, LYZ, RPS4Y1, EEF1A2, RTN2, EFHD1, TFF1, CFD, G0S2, KDM5D, LSM5, PCLAF, VDAC1, ALDH7A1, IGFBP5, TFF3, FCER1G, HPRT1, RNH1, MT1G, MGP, CLU, TYROBP, FLNA, TRIB3,
MT1E, BASP1, BAG3, OXA1L, TNC, S100A10, SOX9, SYNM, LTBP2, LMNB1, LGALS1, SLC25A13, EIF1AY, TNNT1, GSTM3, OBSL1, LEF1, SFRP1, MGLL, LAMP5, CST3, MT1H, ADCY9, SCUBE2, TBX3,
PMP22, MT1X, DDR2, FBP1, AZGP1, KIF20A, PUF60, PFKFB3, SLC4A4, LRP8, NRCAM, COL4A2, CD14, IGFBP2, HCK, MT1HL1, H1-0, LITAF, HHEX, CD93, IFI30, GAA, CCP110, COL6A1, STC2,
NFIB, PRPH, ZW10, SLC4A1, EFEMP1, AMIGO2, GLUD1, CD36, PDE8A, TCF7, PAX5, RASA4, P4HB, MT1F, MT2A, GABRE, HLA-DRA, MMP12, APLP2, CRYAB, INHBB, PDLIM3, LOXL2, RAMP3, GPAA1,
ASPH, GRB14, ATP2A3, SLC25A37, NES, DNAJA3, SCRIB, COL6A2, TIMP1, CSF1R, NCAPD3, SRC, ABCC3, IRS1, CTSA, PLAU, CRABP1, MMP9, DDX3Y, ACTN1, GLUL, CCL19, IFI6, PLEC, RNASE3,
CD320, GLA, RTN4, ACADVL, VAMP1, HIRA, ACTC1, SPR, KIF22, F13A1, CAPG, NR2F2, COL15A1, KCNN4, ATG3, ACTB, ACTG2, FOXF1, H2AX, TST, CD44, MYBPC1, CTSG, CTSH, MNDA,
GNE, DES, MAN2A1, HACD3, RIMS3, NUSAP1, SELENBP1, DNMT1, COL9A3, RARRES1, ERAP1, HSPA9, IRF8, GRN, ACKR1, PDE2A, CSRP1, FKBP4, ARHGEF40, IGFBP4, NID1, SLC39A6, S100A11, FLNC, RNASE2,
DMTF1, SLC24A3, UBE2C, SUN2, STC1, ELANE, PI4KA, MYLK, COL5A2, YWHAH, ALOX5AP, SCRG1, PSMD11, TSPAN7, MFSD1, SLC30A1, HEPH, AHNAK, AOC1, PRF1, EZR, JADE2, SRRM2, ACAT2, SLC6A8,
FHL1, THBS4, CPSF1, PGGHG, PKD1P1, KMT2A, ITGA7, NFATC1, LTB, DGKD, BMP4, REEP5, CD79A, BCAR3, EIF5A, PXDN, NDRG1, COL5A1, STUM, UCP2, MRC2, GSE1, PLIN2, MAPRE2, PILRB,
ZFC3H1, ADAP1, KCNMB1, ETS1, NINJ1, SCD, PCOLCE, SLC29A1, BST2, OLFM1, CDK5RAP3, CRIP2, ZZEF1, LUC7L2, RTL8C, MUC2, CRIP1, SLC25A15, REG1A, PLK1, MELK, ATAD2, TACC1, TTC39A, MAOA

Gene list: EPHA8
EPH receptor A8. This gene encodes a member of the ephrin receptor subfamily of the protein-tyrosine kinase family. EPH and EPH-related receptors have been implicated in mediating developmental events, particularly in the nervous system. Receptors in the EPH subfamily typically have a single kinase domain and an extracellular region containing a Cys-rich domain and 2 fibronectin type III repeats. The ephrin receptors are divided into 2 groups based on the similarity of their extracellular domain sequences and their affinities for binding ephrin-A and ephrin-B ligands. The protein encoded by this gene functions as a receptor for ephrin A2, A3 and A5 and plays a role in short-range contact-mediated axonal guidance during development of the mammalian nervous system. [provided by RefSeq, Jul 2008] (NCBI Entrez Gene Database, 2046)
Link: https://ncbi.nlm.nih.gov/gene/2046
